Set: LJP005 MDAMB231 3H-PD-184352-10
Species: Homo sapiens
Database: Enrichr library LINCS L1000 Chem Pert
Set type: genes differentially expressed after treatment with a drug or compound
Resource: https://clue.io/

Up-regulated or higher (17):
- ITM2C (integral membrane protein 2C)
- IGFBP2 (insulin like growth factor binding protein 2)
- IGHM (immunoglobulin heavy constant mu)
- AOPEP (aminopeptidase O (putative))
- CBX1 (chromobox 1)
- H4C3 (H4 clustered histone 3)
- LSM5 (LSM5 homolog, U6 small nuclear RNA and mRNA degradation associated)
- SNX11 (sorting nexin 11)
- BAMBI (BMP and activin membrane bound inhibitor)
- NR2F6 (nuclear receptor subfamily 2 group F member 6)
- XIST (X inactive specific transcript)
- HSPA1A (heat shock protein family A (Hsp70) member 1A)
- MTSS1 (MTSS I-BAR domain containing 1)
- CDKN1B (cyclin dependent kinase inhibitor 1B)
- HLA-DQA1 (major histocompatibility complex, class II, DQ alpha 1)
- MATN2 (matrilin 2)
- ARL4C (ARF like GTPase 4C)

Down-regulated or lower (59):
ADRB2, AGR2, AGTR1, BHLHE40, BPI, CAMP, CCL20, CCND1, CD24, CDC42EP3, CEACAM8, CHST15, CRIM1, CX3CR1, DKK1, DUSP4, DUSP5, DUSP6, ELK3, ENC1, EPHA2, F2RL1, FJX1, FN1, FOLR1,
FOSL1, FZD1, GASK1B, HMGA2, HOMER1, IER3, IER5, ITGA6, LCN2, LEF1, LTF, MAFF, MMP7, MMP9, MSMB, MUC5B, MYC, NPTX2, PDP1, PHLDA1, PHLDA2, PLAUR, PMAIP1, PTGER4, PTPRO,
S100A9, SNAP25, SORL1, SOX9, SPRY2, SPRY4, SRSF6, STX1A, TACSTD2
